Set: 28d TMX
Species: Rattus norvegicus
Database: Enrichr library TG GATES 2020
Set type: genes differentially expressed in rat or human cells and tissues after a compound
Resource: https://toxico.nibiohn.go.jp/english/

Genes (346):
Abcb1a, Abcc3, Abhd14b, Abhd2, Acadsb, Acat2, Acmsd, Acot2, Acot3, Acsl3, Actn1, Adgrg2, Adgrl2, Adh7, Adora2b, Aifm2, Akr1c3, Aldh1a1, Aldh1b1, Aldh1l2, Aldh6a1, Alpl, Anxa3, Aplnr, Apoa4,
App, Aqp9, Por, Arrdc2, Arrdc3, Atoh8, Atxn1l, Awat1, Axl, Bbox1, Bkgd, Bpnt1, Bri3, C10h5orf15, C11h21orf91, C1qa, C1qb, C1qc, C1S1, C2h4orf46, Ca2, Cadps2, Caprin1, Caprin2, Card10,
Cav2, CBM2, Cc2d1b, Ccdc28a, Ccl6, Ccna2, Ccng1, Cd14, Cd163, Cd63, Cdc20, Cdk14, Cdkn1a, Cdkn3, Ceacam1, Cep44, Cib2, Cidea, Col1a1, Cpt1a, Crem, Crot, Csad, Csf1r, Csrp1,
Ctps2, Ctss, Cxcl11, Cxcl12, Cyb561, Cyfip2, Cyp17a1, Cyp1a2, Cyp26b1, Cyp2f4, Cyp2t1, Cyp3a9, Cyp51, Cyp8b1, Dab1, Dact2, Dapk1, Ddhd1, Dglucy, Dlgap1, Dnajc12, Dynlt3, Echdc3, Ect2, Elapor1,
Epcam, Ephb6, Ephx1, Eprs1, Ethe1, Etnk2, Fabp5, Fads1, Fads2, Fads3, Fam107b, Fbxl17l1, Fbxo46, Fcer1g, Fgfr3, Fgl2, Fgr, Fkbp4, Fkbp8, Fmo1, Foxh1, Foxn3, Foxo1, Fpgs, Fzr1,
Galnt11, Gas6, Gbp7, Gck, Gdf15, Gga2, Ghrl, Gjb2, Gls2, Gpam, Gpat4, Gpt2, Grin2a, Grtp1, Gss, Gstk1, Gsta3, Gulo, Hao2, Hbb-b1, Hcst, Hjv, Hmgn3, Hsd17b2, Hsd17b7,
Hyal3, Id2, Idi1, Ifnar2, Igfbp1, Igg-2a, Igll2, Il1rn, Il33, Ildr2, Impdh2, Inhbc, Inhbe, Inmt, Itga6, Iyd, Jam3, Jcad, Jchain, Kcnb1, Klk1c9, L3mbtl3, Cdk1, Ldlr, Lifr,
Lin7a, Lmo4, LOC100910973, LOC102546784, LOC501038, Loxl2, Ly86, Lysmd2, Lyst, Lzts1, Mal2, Map4k4, Mapkapk2, Mboat2, Mdm2, Mdp1, Me3, Mfhas1, Mgmt, Mki67, Mme, Mmp24, Msmo1, Mtap, Mybl1,
Dtnb, Nab2, Nat8, Nectin2, Nedd4l, Nek1, Net1, Nhej1, Nnmt, Nox4, Nr0b2, Nr3c1, Nrcam, Nrep, Nrg1, NUDT10, Nudt16, Numb, Nupr1, Oas1a, Omd, Orm1, Otub2, P2ry1, Pabpc4, Pak1ip1,
Paqr7, Paqr9, Pcdh18, Pcp4l1, Pdcl3, Pde3b, Pdp2, Pemt, Pepd, Pex7, Pfkfb1, Pgpep1, Pigc, Pklr, Plaat3, Plau, Plin2, Ppm1l, Ppp2r1b, Prep, Prss32, Pter, Ptgr1, Ptpn3, Ptprf,
Ptprs, Pxylp1, R3hdm2, Rab40b, Raph1, Rarb, Rarres1, Rbm39, Rbp7, Rcan2, Reep6, Retreg1, Rgs16, Rogdi, RT1-Ba, RT1-Da, RT1-Db1, Rt1-ec2, Rtn4rl1, Rtn4rl2, S100g, S1pr2, Sardh, Scn1b, Sdr42e1,
Sds, Sec31a, Sectm1b, Selenow, Serpina7, Serpinh1, Sez6, Sgpl1, Sh3bgrl, Sik3, Simc1, Slc17a4, Slc25a12, Slc25a13, Slc26a1, Slc30a10, Slc3a1, Slc43a1, Slc46a1, Slc5a1, Slco1a4, Slco1a6, Slco2a1, Snrk, Snx7,
Socs2, Spink1, Sqor, Stac3, Stat3, Stat5a, Dst, Sult2a6, Tars1, Tbcel, Tbl1x, Tc2n, Tcn2, Thbs4, Tmem106b, Tmem135, Tmem144, Tmem41a, Tmem47, Tnfaip3, Tnfsf13, Trappc14, Trib3, Trmt9b, Tspan12,
Tspyl4, Tstd1, Ttc28, Ttc39b, Twnk, Ugt2a1, Ugt2b1, Vav1, Vnn1, Vps37b, Vwf, Vxn, Wwox, Xbp1, Ypel3, Zdhhc2, Zdhhc23, Zfp207, Zfp385a, Zmiz2
